Set: Autofluorescence-Based Method Isolation Ventricular GSE94413 1
Species: Mus musculus
Database: Enrichr library RNAseq Automatic GEO Signatures Mouse
Study: GSE94413
Set type: genes differentially expressed between conditions of a GEO RNA-seq study

Up-regulated or higher (250):
Pdhb, Stub1, Ehbp1l1, Hibch, Erdr1x, Cox6a2, Mien1, Josd2, Eif2s3y, Gm10053, Cycs, Sucla2, Actn2, Cox17, Bmal2, Gpsm1, Dmac2, Trim72, Srp14, Dapk3, Slc35e2, Ndufs5, Cmtm5, Ckmt2, Clybl, Sec61g,
Sstr3, Ube2g1, Myzap, Smim11, Mon1a, Asb14, Chchd10, H2bc4, Lcmt1, Mrps26, Mrps12, Esrra, Mrps9, Mlxipl, Mapk1ip1, Nudc, Ybx2, Mast2, Pfkfb2, Idh3b, Map7d1, Mrpl43, Hprt1, Arhgef10l, Flot1,
Pdhx, Rilp, Vamp1, Mrps30, Echdc2, Abcb8, Dpyd, Klf15, Mrpl12, Ppip5k2, Lsm7, Speg, Rufy1, Ddx1, Rilpl1, Tmod4, Wdr25, Nkiras1, Rpl3l, Acadl, Plekhm2, Rtraf, Emc2, Dhrs11, Slc16a10,
Gm20708, Pfkfb1, Zfyve21, Gsto1, Cpeb3, Ldhb, Mrps15, Atp5mc3, Ccdc69, Tfpt, Styxl2, S100a1, Aox1, Mrps23, Wnk4, Hrc, Crip2, AW146154, Nudt6, Cox20, Fsaf1, Gadd45g, Paf1, Slc38a3, Itgb1bp2,
Ccdc124, Dot1l, Hspa9, Lrrfip1, Cat, Mccc1, Hand2, Fabp3, Clpx, Ndufa12, Timm44, Myh14, Safb2, Apip, Gm14403, Uqcrq, Nfil3, Atp5pb, Enho, Acadm, Atp5f1d, Ggnbp1, Idh2, Mrpl28, Pkp2,
Prr29, Galm, Amy1, Apoo-ps, Slc36a2, Xpo6, Rmnd1, Gmnn, Uqcrb, Fkbp3, Ankrd9, Ufsp2, Kcnd2, Trim7, Myh7, Gatd3a, Myh7b, Asb11, Fuca2, Dmpk, Rap1gap, Ssbp1, Hcfc1r1, Ppp6r2, Clcn1,
Dpysl4, Coq7, Sec31b, Aifm1, Asb10, Rai2, Mtres1, Lrrfip2, Ddo, Pccb, Rplp2, Dhrsx, Mb, Adss1, Iars2, Vegfa, Lgals4, Ivns1abp, Myh6, Smim8, Fnta, Slc4a3, Phyh, Miga2, Otud1,
Mccc2, Acat1, Fhod3, Tob1, Mybpc3, Sdsl, Nexn, Aasdhppt, Optn, Aco2, Ndufa1, Ppip5k1, Uqcr11, Dlst, Dld, Sem1, Tead3, Ier3ip1, Ndufb10, Ndufs6, Mtfp1, Acadvl, Psmc6, Prob1, Tuba8,
Acaa2, Hhatl, Bag3, Dohh, Uqcrc2, Bdh1, Ktn1, Letm1, Myl3, Lmod3, Tnni3, Adrm1, Zfp14, Narf, Coro6, Asb2, Zfp964, Coq8a, Fahd1, Nmnat1, Ift70b, Gm10052, Dglucy, Gata6, Entpd6,
Obsl1, Trim54, Etfdh, Gm10108, Brd7, Myom2, Obscn, Mt1, Kifc2, Rbbp7, Slc27a1, Rnf207, Coq9, Fam161b, Abhd18, Zfp970, Srpk3, Atp6v1d, Agtpbp1, Rbm24, Myom1, Tnnt2, Slc25a12, RP23-145I16.3

Down-regulated or lower (250):
Myl7, Akt3, Pecam1, Npr1, Rasip1, Hspa12b, Cnot12, Map4k2, Kctd12, Pdgfb, Notch4, Gata2, Tbc1d1, Ece1, Srgap2, Plekho2, Itpripl2, Flt4, Bgn, Myo1d, Pea15a, H2-Q4, Sox13, Srgn, Lama4,
Slc28a2, Cav1, Cxcl12, Ccnd1, Timp4, Slfn5, Ltbp4, Pdgfrb, Robo4, Shank3, Tpm4, Fbn1, Kdr, Ets1, Lims2, Hdac7, Tie1, Slc26a10, Pcdh1, C130074G19Rik, Ceacam1, Cd34, Ifitm2, Gucy1a1, Myl4,
Gvin1, Fabp4, Mgll, Flt1, Ptma, Slc43a3, Gm10146, Cmip, Myh11, H2-K1, Helz2, S100a11, Sp100, Afdn, Fmnl3, Tspan13, Flnb, Palm, Ly6a, Tuba1a, Ablim3, Cdh5, Pcdh12, Tnfrsf1a, Tmsb4x,
Col3a1, Igfbp5, Klf2, Shisa5, Dchs1, Stab1, Gbp2, Anxa2, Fmo1, Trp53i11, Klf4, Ly6e, Col15a1, Tshz2, Fabp5, Lasp1, Clec14a, Cgnl1, Sh2d3c, Myl12b, Rasgrp3, Dock9, Gimap6, Cyyr1, Plk2,
Flna, Mmrn2, Egfl7, Nherf2, Sorbs3, Arap3, Plxnd1, Sdc3, Gsn, Dock6, Gpihbp1, Tmsb10, Fscn1, Samd9l, Adgrf5, Myct1, Stard9, Marcks, Podxl, Cald1, Mndal, Xdh, Piezo1, Gbp4, S1pr1,
Aqp1, Atp2b4, Ushbp1, Tmod3, Mcam, Emp1, Cttnbp2nl, Arhgef15, Fmod, Sgk1, Cd200, Ccm2l, Ptbp3, Cfh, Eng, Akap12, Wasf2, Gimap4, Gask1b, Kcna5, Klf6, Col4a1, B2m, Gvin4, Nav1,
Rapgef3, Nid1, Sox7, Kctd10, Adcy4, Tcf4, Tinagl1, Arhgap31, Tagln2, Muc16, Eef1a1, Cavin2, H2-D1, Ptprb, Ecm2, Dab2, Sipa1, Tcim, Fat4, Lrrc8c, Itpkb, Nes, Tek, Bcl6b, Shroom4,
Thbd, Igfbp7, Cygb, Fgd5, Prkd2, Ly6c1, Klf3, Igf2, Lgals9, Gbp9, Rgs5, Irf1, Efnb2, 2900026A02Rik, Ucp2, Nid2, Inf2, Heg1, Elk3, Adgrl4, Hip1, Ptprg, App, Sparc, Mcf2l,
Myh9, Vwf, Jcad, Dcn, Timp3, Ca4, Esam, Ifi203, Tmem204, Rasgrp2, Csrp1, Cd93, Pls3, Notch1, Cnn3, Kif26a, Sema7a, Tgfb1i1, Rnf213, Tm4sf1, Syne2, Adam15, C1qtnf9, Kitl, Sparcl1,
Rgs3, Vim, Adgrg1, Ephx1, Cd300lg, Ehd2, Epb41l2, Aplnr, Cav2, Rsad2, Fnbp1l, Meox2, Fn1, Pkn3, Fosb, Tpm3, Btnl9, Mylk, Rflnb, Ndrg1, Nrp2, Nos3, Emcn, Kank3, Fli1
